# GSE220520_6_v_2_ethanol_mouse

Organism: Mus musculus (genes given as human orthologs)
Source: Harmonizome dataset RummaGEO Drug Perturbation Signatures
Set type: drug perturbation
Association: gene-drug perturbation associations by differential expression of gene following drug perturbation
Measurement: gene expression by RNA-seq

wild type etoh replicate liver strain c57bl/6 sex male vs fat1+/ pair fed replicate liver strain c57bl/6 sex male (RummaGEO, )

Increased expression (87):
- NAE1 (NEDD8 activating enzyme E1 subunit 1)
- PRSS8 (serine protease 8)
- A1CF (APOBEC1 complementation factor)
- PPP1R3C (protein phosphatase 1 regulatory subunit 3C)
- CASP8 (caspase 8)
- POGLUT2 (protein O-glucosyltransferase 2)
- LPAR2 (lysophosphatidic acid receptor 2)
- ARL2BP (ARF like GTPase 2 binding protein)
- TBATA (thymus, brain and testes associated)
- MAGED1 (MAGE family member D1)
- CCDC38 (coiled-coil domain containing 38)
- RAPGEF4 (Rap guanine nucleotide exchange factor 4)
- SPX (spexin hormone)
- DSN1 (DSN1 component of MIS12 kinetochore complex)
- PRUNE2 (prune homolog 2 with BCH domain)
- RNF39 (ring finger protein 39)
- CSE1L (chromosome segregation 1 like)
- CLN6 (CLN6 transmembrane ER protein)
- DPPA2 (developmental pluripotency associated 2)
- STXBP6 (syntaxin binding protein 6)
- LGALS4 (galectin 4)
- H2AC19 (H2A clustered histone 19)
- FBXL6 (F-box and leucine rich repeat protein 6)
- ARMC10 (armadillo repeat containing 10)
- USP11 (ubiquitin specific peptidase 11)
- ISYNA1 (inositol-3-phosphate synthase 1)
- EGFR (epidermal growth factor receptor)
- DOCK10 (dedicator of cytokinesis 10)
- SLC25A36 (solute carrier family 25 member 36)
- UTP14A (UTP14A small subunit processome component)
- CP (ceruloplasmin)
- TM9SF2 (transmembrane 9 superfamily member 2)
- HADHB (hydroxyacyl-CoA dehydrogenase trifunctional multienzyme complex subunit beta)
- PNPLA7 (patatin like domain 7, lysophospholipase)
- TBX18 (T-box transcription factor 18)
- DPYSL2 (dihydropyrimidinase like 2)
- MKRN2 (makorin ring finger protein 2)
- IMPA2 (inositol monophosphatase 2)
- FBXL17 (F-box and leucine rich repeat protein 17)
- FHL1 (four and a half LIM domains 1)
- EPS15 (epidermal growth factor receptor pathway substrate 15)
- INHBA (inhibin subunit beta A)
- ITPKA (inositol-trisphosphate 3-kinase A)
- PLTP (phospholipid transfer protein)
- OXTR (oxytocin receptor)
- GARIN1A (golgi associated RAB2 interactor 1A)
- CES3 (carboxylesterase 3)
- PLPP2 (phospholipid phosphatase 2)
- NEIL2 (nei like DNA glycosylase 2)
- VWA3A (von Willebrand factor A domain containing 3A)
- CAPRIN2 (caprin family member 2)
- SOCS2 (suppressor of cytokine signaling 2)
- FBXL8 (F-box and leucine rich repeat protein 8)
- HES1 (hes family bHLH transcription factor 1)
- IRF7 (interferon regulatory factor 7)
- TMEM86A (transmembrane protein 86A)
- ADGRV1 (adhesion G protein-coupled receptor V1)
- CYP27A1 (cytochrome P450 family 27 subfamily A member 1)
- LIN9 (lin-9 DREAM MuvB core complex component)
- SLC75A1 (solute carrier family 75 member 1)
- COPB1 (coat protein complex I subunit beta 1)
- LEPR (leptin receptor)
- ALG6 (ALG6 alpha-1,3-glucosyltransferase)
- SOD3 (superoxide dismutase 3)
- TCF7 (transcription factor 7)
- CCNL1 (cyclin L1)
- SOX18 (SRY-box transcription factor 18)
- PRDM8 (PR/SET domain 8)
- ARRDC1 (arrestin domain containing 1)
- CCDC184 (coiled-coil domain containing 184)
- PABPC1 (poly(A) binding protein cytoplasmic 1)
- CORIN (corin, serine peptidase)
- PDE6A (phosphodiesterase 6A)
- ABLIM3 (actin binding LIM protein family member 3)
- E2F5 (E2F transcription factor 5)
- SLC12A4 (solute carrier family 12 member 4)
- WNK3 (WNK lysine deficient protein kinase 3)
- MYCL (MYCL proto-oncogene, bHLH transcription factor)
- RAD52 (RAD52 DNA repair protein)
- CYB5R1 (cytochrome b5 reductase 1)
- ACD (ACD shelterin complex subunit and telomerase recruitment factor)
- XBP1 (X-box binding protein 1)
- CRACR2A (calcium release activated channel regulator 2A)
- HERC6 (HECT and RLD domain containing E3 ubiquitin protein ligase family member 6)
- EPB41L4B (erythrocyte membrane protein band 4.1 like 4B)
- CCDC88A (coiled-coil and HOOK domain protein 88A)
- TCF7L2 (transcription factor 7 like 2)

Decreased expression (145):
ABAT, ABCC4, ACO2, ADAM11, ADAM9, ADAMTS7, ADORA1, AKR1D1, ALDH2, ALDH4A1, ALDH5A1, ALDH7A1, ALDH8A1, ANTXR2, ANXA6, APMAP, ARL4A, ARL6IP1, ARMH3, ASS1, BPNT1, C1orf115, C7orf25, CA3, CCDC124,
CCDC85C, CD1D, CDC34, CDKN1C, CLPB, CLTB, CNPY3, COQ9, CPS1, D2HGDH, DCAF11, DGCR2, DHRS11, DNAJA1, DNAJC11, DNAJC14, DOP1B, DYNC1I1, DYNLL2, ECSIT, EDEM1, FAM3A, FAM53C, FBL, FEZ2,
FKBP4, FKBP9, FLYWCH1, GCDH, GFM2, GGA1, GLS2, GPAT4, GTF2F1, HAAO, HAL, HEXIM1, HNRNPF, IKBKB, ILDR2, JMJD6, KCNMB3, KYNU, LARP1B, LONP1, LRRC47, LTO1, MAOB, MCCC1, MIMS1,
MME, MTFP1, MTHFD1, MUL1, NAP1L4, NOS1AP, OAZ1, OCIAD2, ORMDL3, OS9, PACSIN3, PARK7, PARP16, PCCA, PFKL, PLEKHG7, PLS3, PPEF1, PPL, PPP5C, PRELID3A, PSAP, PTMS, RAB13, RAB1A,
RASGRP2, RASSF3, RBM47, RDH16, ROBO1, RRP1, RUNDC3A, SARDH, SCLY, SDHA, SFT2D2, SHB, SKAP2, SLC22A7, SLC25A15, SLC25A48, SLC39A4, SLC51B, SLC9D1, SMAP2, SOSTDC1, SUOX, SYT3, TBC1D13, TERF2IP,
TFRC, THUMPD1, TLCD2, TLE3, TMEM52, TNFRSF14, TPM2, TRIOBP, TXNRD1, UBAP1, UBE2G2, UROC1, USP4, VAPB, VLDLR, WDR74, XDH, YBX2, ZNF830, ZSCAN22

Study: GSE220520
Link: https://rummageo.com/term-search?q=GSE220520
